Organism: Homo sapiens
Source: Enrichr library LINCS L1000 Chem Pert
Set type: genes differentially expressed after treatment with a drug or compound
Resource: https://clue.io/

Up-regulated or higher (95):
HSPH1, EPS8L1, AFF1, CDK10, AP2B1, MSRA, ZNHIT2, ERG, GOLPH3, PLSCR2, KHSRP, TMEM258, BCLAF1, IFNGR1, FKBP1A, FAM234B, KIAA0319, CEP97, OCEL1, MAP2K2, SLC29A1, TOX4, FOXC2, ZNHIT6, CEP135,
CLCNKB, GNAT1, ABCC6, NBR1, ZNF586, BAHCC1, RFX1, ARHGAP22, DDB1, NUP214, CD80, ANKRD2, DICER1, PPP1R12B, TEAD4, ZNF783, GUF1, ECEL1, PLXDC1, MTMR7, GATA3, NRP2, MBNL1, GM2A, CLN3,
ERG28, RBMS1, NPHS2, ARSD, AGFG2, DTL, MEIS3P1, STUM, AKAP8L, MT1G, LMX1B, ACTR8, CCND2, PTK2B, CYP2A7P1, NUP85, LDB3, SPINK2, POLG2, NR0B1, ADRA1A, CPNE6, DPF2, NTRK2, ATP6V0E1,
CTRB2, NPHS1, CD81, CD40, PDE4DIP, ANKRD12, APIP, IGHM, NRF1, JMJD7, AAGAB, C1QA, EP300, NCR3, MIS18A, CASKIN2, C1QB, ABCC8, SYT5, SMC1A

Down-regulated or lower (91):
- ABCF3 (ATP binding cassette subfamily F member 3)
- ACVR2B (activin A receptor type 2B)
- ACVRL1 (activin A receptor like type 1)
- ADI1 (acireductone dioxygenase 1)
- AGBL5 (AGBL carboxypeptidase 5)
- AICDA (activation induced cytidine deaminase)
- AKT1 (AKT serine/threonine kinase 1)
- ALDH3A2 (aldehyde dehydrogenase 3 family member A2)
- ALDH4A1 (aldehyde dehydrogenase 4 family member A1)
- ARHGAP28 (Rho GTPase activating protein 28)
- ARID4B (AT-rich interaction domain 4B)
- ATG12 (autophagy related 12)
- ATP6V1E1 (ATPase H+ transporting V1 subunit E1)
- BCAP29 (B cell receptor associated protein 29)
- BEX4 (brain expressed X-linked 4)
- BLCAP (BLCAP apoptosis inducing factor)
- BNIP3L (BCL2 interacting protein 3 like)
- CA12 (carbonic anhydrase 12)
- CACNA1I (calcium voltage-gated channel subunit alpha1 I)
- CACNA1S (calcium voltage-gated channel subunit alpha1 S)
- CACNG2 (calcium voltage-gated channel auxiliary subunit gamma 2)
- CALB2 (calbindin 2)
- CALM3 (calmodulin 3)
- CALR (calreticulin)
- CASP7 (caspase 7)
- CCL18 (C-C motif chemokine ligand 18)
- CD27 (CD27 molecule)
- CDC14B (cell division cycle 14B)
- CDC25A (cell division cycle 25A)
- CDK2 (cyclin dependent kinase 2)
- CDKN2D (cyclin dependent kinase inhibitor 2D)
- CLTCL1 (clathrin heavy chain like 1)
- CLU (clusterin)
- CMA1 (chymase 1)
- CNN3 (calponin 3)
- CNPY2 (canopy FGF signaling regulator 2)
- COL10A1 (collagen type X alpha 1 chain)
- CPLANE1 (ciliogenesis and planar polarity effector complex subunit 1)
- CRK (CRK proto-oncogene, adaptor protein)
- CSGALNACT2 (chondroitin sulfate N-acetylgalactosaminyltransferase 2)
- CYP1A1 (cytochrome P450 family 1 subfamily A member 1)
- DEGS1 (delta 4-desaturase, sphingolipid 1)
- DENND4C (DENN domain containing 4C)
- DFFB (DNA fragmentation factor subunit beta)
- DNAJB1 (DnaJ heat shock protein family (Hsp40) member B1)
- DNAJC9 (DnaJ heat shock protein family (Hsp40) member C9)
- DOK4 (docking protein 4)
- DPT (dermatopontin)
- DTNB (dystrobrevin beta)
- EGR1 (early growth response 1)
- ELAVL1 (ELAV like RNA binding protein 1)
- ELK1 (ETS transcription factor ELK1)
- EMC9 (ER membrane protein complex subunit 9)
- FAM149B1 (family with sequence similarity 149 member B1)
- FBN1 (fibrillin 1)
- FETUB (fetuin B)
- GNB5 (G protein subunit beta 5)
- GUK1 (guanylate kinase 1)
- H2BC12 (H2B clustered histone 12)
- HNF4A (hepatocyte nuclear factor 4 alpha)
- HNRNPL (heterogeneous nuclear ribonucleoprotein L)
- HTR2C (5-hydroxytryptamine receptor 2C)
- HTR3A (5-hydroxytryptamine receptor 3A)
- IDH2 (isocitrate dehydrogenase (NADP(+)) 2)
- KIFBP (kinesin family binding protein)
- KYAT3 (kynurenine aminotransferase 3)
- LINC01558 (long intergenic non-protein coding RNA 1558)
- LMF2 (lipase maturation factor 2)
- METRN (meteorin, glial cell differentiation regulator)
- MYL9 (myosin light chain 9)
- NAXD (NAD(P)HX dehydratase)
- NGRN (neugrin, neurite outgrowth associated)
- PTK2 (protein tyrosine kinase 2)
- RAB27A (RAB27A, member RAS oncogene family)
- RAI14 (retinoic acid induced 14)
- RETREG2 (reticulophagy regulator family member 2)
- RPA1 (replication protein A1)
- RPL39L (ribosomal protein L39 like)
- RUVBL1 (RuvB like AAA ATPase 1)
- SCAND1 (SCAN domain containing 1)
- SENP6 (SUMO specific peptidase 6)
- SRC (SRC proto-oncogene, non-receptor tyrosine kinase)
- STAT5B (signal transducer and activator of transcription 5B)
- TGFBR2 (transforming growth factor beta receptor 2)
- TMEM230 (transmembrane protein 230)
- TMEM8B (transmembrane protein 8B)
- TPD52L2 (TPD52 like 2)
- TRAPPC13 (trafficking protein particle complex subunit 13)
- ZNF79 (zinc finger protein 79)
- ZNF8 (zinc finger protein 8)
- ZNF821 (zinc finger protein 821)

Gene set: CPC018 NPC 24H-arvanil-10.0
